Gene set: BCAS2
Species: Homo sapiens
Database: Harmonizome dataset CM4AI KOLF21J CRISPRi Gene Perturbation Atlas
Description: breast carcinoma amplified sequence 2.  (NCBI Entrez Gene Database, 10286)
Set type: gene perturbation
Association: gene-gene perturbation associations by differential expression of gene A following perturbation of gene B
Measurement: gene expression by RNA-seq

Increased expression (1000):
ITGA5, TRHR, CHST3, B3GAT2, GOLGA8A, NACC1, VPS13C, TAP1, RAB33B, SYT2, CEND1, ZBTB7C, PCSK6, SPIN2A, ADCY10, KCNA1, RIN3, RASA3, PPFIA4, ADAP2, PC, TRIM9, CDH24, CKMT2, IFI30,
SLC38A5, ZNF493, NCR1, AFF3, TMEM37, SCD5, TMEM169, USP18, SIGLEC10, GDPD5, LRRC9, EIF5AL1, SLC4A3, ITGB4, ABCB9, KCNV2, BEAN1, DMRTA1, IGF1, CNTD1, ZEB1, POLN, PCDH19, IL18, ZNF142,
ISLR, IL40, CTC1, ENTPD3, CD248, PFKL, SH2D4B, SLC6A13, FAM20C, CAMTA2, F2RL1, DEFB4B, TROAP, RCOR2, SCML1, CDHR1, CNKSR1, KIF9, BTNL9, FHL2, TNN, HSD17B13, PCYOX1L, HDAC6, PLA2R1,
EPB41L4A, DYDC2, BTN2A1, PLAU, SMAD7, ERICH5, SHOX2, YDJC, CLIC6, ABCG1, PLSCR2, GLYATL2, HVCN1, PWWP2B, GAL3ST4, ENDOV, NACA2, VAX2, ALAS2, RAI1, CCDC7, APPL2, HS3ST2, SMYD5, SPATA32,
OMG, C11orf68, CTNS, AJAP1, CELA2B, TMEM53, ARL10, RUFY4, ZNF385C, ABHD4, CYP2B6, ANKRD37, SH2D3C, EXOSC4, PCYT1B, ADAMTS8, NR2E3, LACTB, ZNF737, ERAL1, TESK1, MAPK8IP2, DGAT1, SYTL5, CELSR2,
CDC25B, TTC31, FRMPD4, GRIK3, ASAH2B, INPP5A, CBR3, MYNN, ZC3HAV1L, KCNK17, WNT9A, RARRES1, TCF19, C5orf47, SLC25A22, MKS1, FANCD2OS, GPRASP2, STK32B, FILIP1, TET2, CD38, RASGRF1, SCIN, MAP3K8,
SMCO2, C1orf174, ZNF568, SGCG, DGKK, RTEL1, CENPL, SLC10A7, UPP2, TMEM132C, GAD1, CFAP57, NCEH1, MPP4, CORO2B, TMC4, POLRMT, CORO6, MMP26, STOML1, CRYGS, COQ6, SETSIP, HEPHL1, RAPGEFL1,
ZNF696, ZNF343, NUDT17, KIF24, ZBTB38, KCNE3, PARP11, KCNIP2, RAB26, ARRDC2, TDRD5, CACNB3, GNAT2, HAUS8, H2BC10, C19orf33, HECTD3, C1GALT1C1, NPY5R, EML1, EML6, ASB16, ZNF45, SULT1A2, TCL1B,
MEF2D, SMIM10L2B, SLC15A3, KCNJ3, CMYA5, IL17RC, DCDC1, VSTM2B, SH2D7, PZP, LAMC2, NCF2, OSGIN2, CNTNAP5, DPEP1, PITPNM3, LNX1, HCRTR1, SPINK2, EGFL8, THAP10, FLYWCH1, ANKRD24, CD200R1L, SYCP2L,
IKBKE, AGMAT, SEMA6C, ACTG2, SACK1G, BMF, TP73, QRICH2, ADAMTS1, ARHGEF5, ARHGEF1, NUAK2, SMN2, PARP9, PLEC, ADCYAP1R1, ABCC8, LDHD, BLACAT1, HRH3, SIX5, ZER1, SRR, PIGQ, ELAC1,
DZANK1, DPF3, ECT2L, KLF11, RHBDL2, OR2A5, SOX21, SLX4, CCDC81, TINF2, PTPRN, IFIT2, PCDHB12, IRF6, NAGPA, INO80B, ERI2, TMEM231, SGSM2, CCDC92, PHKA1, GPR180, RNF212B, TLR5, SYVN1,
L1CAM, FANCF, APOBEC4, ARHGEF38, C1QTNF3, PLEKHD1, MYT1, CLDN20, ZFP2, IDS, ORC1, CELA2A, TACR1, RBM43, SRPX, MCMDC2, PNPLA1, WBP1L, TMEM116, KIAA1614, ZNF681, CCDC40, UNC80, ZBTB22, GPSM1,
FASTKD5, ABHD14B, DOK3, ZNF607, NBPF14, ANO1, CSGALNACT1, APOBEC3G, LPIN3, FMO3, STX19, EMID1, CNNM1, PIP5K1C, CLDN18, FKBP9, GBP4, PDE4A, BORCS7, MAIP1, TLCD4, LOC112694756, MARCHF2, CFAP119, SLC66A1,
TMEM35B, GARIN5A, RIMOC1, SHLD1, TMEM121B, LRMDA, TMEM269, GCNA, ALKAL2, H2BC18, ZNF875, MDFIC2, CRIPTO3, GVQW3, LOC107985101, SPATA31H1, LOC114841035, KRABD3, BKGD, LOC124900192, TMEM254, SYNC, GRM4, MAP3K2, PDZD4,
SPOCK1, VPS33A, TTK, CYP20A1, SPATA6L, GSDME, SMARCA4, SRD5A1, ADCY1, CHIC1, NCOA7, ZNF592, FBXO42, TWSG1, CDRT4, ANKAR, SECISBP2L, WSB2, FRA10AC1, ZBTB2, GOLGA2, CPNE7, DDX49, ING2, ID2,
C2CD3, CEP135, ZNF689, TTC7A, ECE1, MYOM1, ZNF512, AK2, CYTH3, SRGAP2B, LZTS3, TEX2, ECT2, GOLM2, PPP2R3C, COPS2, POLE2, PCBP2, ITGB5, EWSR1, E2F3, GOLPH3, WDR1, FBXW2, FAM133B,
SH3GLB1, TIMM22, SOHLH2, BTBD7, MED1, ANKIB1, LRBA, SNRNP70, CKAP2, NHSL2, SYT6, BCL2L14, VAMP8, MAPK6, ELOA, ITGA8, UPK2, GSDMD, HOXA11, GCNT7, FCER1A, FOXN1, ZNF835, HSFX2, C22orf31,
EOMES, CNGB1, KRTAP1-5, CCDC71, SDR42E1, PACRG, PPP1R27, ZCCHC24, CCNA1, C2orf81, LAMB3, ARHGAP40, SLC22A2, BCL6, BCL2, CITED4, RAB6B, NAT2, NAT1, ALG8, NMBR, LGALS12, LGALS14, ANKDD1B, CYTH4,
DPH1, PSG9, CTAGE8, CTRB1, LOC101929614, OR4D2, F13B, HOXA9, CDPF1, RPRML, OTOP1, RPGRIP1, INPP1, KLC3, EPOR, AGAP2, CCL4L2, ACSBG2, PI3, AMH, CPA1, CRYBA2, MC3R, ITGB3, ITGB7,
ABCB5, ITGA11, CTXN2, PRR30, MAP2, C8G, C6orf136, ANTXRL, SAMD9, LRRC18, FAHD1, CFAP44, RELA, EPGN, ZFP92, PROK2, BAP1, C6orf15, KRT6B, KRT6A, CCL15, SERPINA2, PRR23A, PRR23B, GPR119,
WNT7B, CSRNP1, IFNL4, PCDHGA7, DRD1, TTC9B, FAM209A, CGB5, FIBIN, GABRR1, HSD17B3, CBX8, CLEC4F, APOC3, PAGE1, OR4A16, AFAP1L2, NIPAL4, POLR3C, C10orf71, FBP2, NPBWR2, SLC52A1, WFDC9, GML,
RNASE12, KLF2, TAS2R50, HDGFL1, RNFT1, DHX16, RPP40, GLOD5, CLTCL1, CTAGE6, CXCR1, CRYBB3, MAPKBP1, DPRX, VNN2, VNN1, NUTM1, ADORA1, ADORA3, FHL3, CTAG1A, KLHL6, LYG1, KRT38, KIAA1549L,
CST7, AMIGO2, CEBPE, UBAP1L, GP5, LRTM2, PIK3IP1, GABRB3, EDN1, OR56A1, SLC14A1, SLC13A5, LRPAP1, TCEA3, CNPY1, IGFBP7, CLIC2, NIM1K, LCN6, NEUROG1, CUX1, RND1, PDCL2, LRCOL1, PCDHGB7,
VHLL, DUSP21, APOD, ME3, MAGEA11, KRT12, OR3A3, COL11A2, TMEM150B, CIDEC, ARL14, KIF4B, CSAD, CALML6, IHH, FAM47C, ZNF823, TBCD, MC5R, TFIP11, ACKR2, NUTM2F, NUTM2B, TSACC, PSORS1C1,
PSORS1C2, PAGE2B, DDX4, SCN3B, SLITRK6, SLC30A10, GPR45, MMP1, HHIPL2, FSTL3, RNF222, FGF10, NOS2, ITPKA, CHAT, LAMP3, CD86, RTN4RL2, FEV, KCNH1, IL10RA, TMEM45B, MFNG, LRRC30, FLCN,
AGBL1, ENKD1, EIF3CL, CCNO, TMPRSS15, LYZL1, FRMPD1, TGM1, SLX1B, POU5F2, HTN3, SLC19A3, TAS2R41, IFITM10, MMP13, GPR17, CDYL2, KRTAP9-8, OR52I1, CEACAM21, OR4M2, STOML3, WRN, VWC2L, NLRP8,
NEUROD4, SSPN, APOA5, IQSEC3, TDRP, TCF4, PITX1, CD33, CD37, APCDD1, IGFN1, RBP3, RBP4, NRSN1, OR4E1, TMEM221, HRG, HRC, TSHR, CTRB2, PRSS22, VENTX, KRTAP4-7, KRTAP12-2, SGCA,
PANO1, SLC38A4, ARSH, TEN1, EPHB3, FAM9C, NWD1, PRDM8, HIC1, RTP2, ITIH2, RNF31, TPPP, SPTB, STK36, ASNS, PLXNA4, ZNF878, DPYSL4, VCX, PRAMEF6, RNF133, DENND6B, LGALS2, CEP126,
BMP3, ADH6, TAS2R19, RHO, TBATA, TMEM200C, TREML4, HBM, MUC21, GPR101, LRRC66, ACTR8, PELP1, SMC1B, TRIM49, TRIM47, PHYHIPL, F2, FOXL2NB, FAM229A, CRX, CELA1, SYNDIG1L, UMODL1, PPIAL4D,
PPIAL4G, TSSK2, FTCD, CA10, TMEM79, OR1L6, PRODH, GNAT1, ZNF557, PCDH8, DEFB121, OR13C2, OR13C3, GUCY2D, NCKAP1L, PARM1, SFTPB, POSTN, LIPT1, OR13D1, OR12D3, PECAM1, FLI1, FCRL5, SPECC1L,
KDM6B, GYPB, ASPG, MORN3, ADH1B, ASB10, COL8A2, APOA4, ARHGAP35, MBD3L2, KCNJ1, DAPP1, CCDC149, LMO1, GJB4, TMEM100, CCL5, ZNF805, EHHADH, CPT1B, SH2D5, OR10A6, GSX1, RASSF10, TNFSF15,
SPESP1, KRT20, KRT27, USP27X, SOX14, OR2S2, HGD, OR5K1, OR5K3, PCDHB1, MUC1, MAGEA8, TEX13A, AKR1C2, NXPH4, MNT, ANKRD22, EXO5, SLC46A2, OR51G1, SERPINA11, KNG1, OR7A10, RXFP2, LOC102723564,
ROBO1, MRPL45, SLC26A3, MAGEB16, WDR87, FAM180B, LCE1E, TREM1, VTN, FGF22, TNFRSF13B, TNFRSF13C, WIPI1, MYBPHL, ZACN, CD5, ABCC3, CCKAR, ELF3, CFL2, COX4I2, OR5P3, GPR75, KRTAP10-10, GJA5,
ZMAT1, MAMSTR, KLHL32, NRN1, SULT4A1, ATP13A5, TMEM229B, GGTLC2, PRB3, IFIT5, CLDN2, IRF7, SNX21, CCR6, OR6C2, UGT2A2, GOLGA6L1, GOLGA6L2, FCGR2A, COL6A6, ARHGAP9, ANXA13, MEOX1, SLPI, AMHR2,
CATSPER3, ULBP2, LRIT3, OR2A12, PPIL6, KCNAB2, TLR7, TFEB, AWAT1, GDF15, PDE1C, MIA, ESR1, FAP, BARHL1, C1QL2, IFNL1, FAM186B, C6orf118, ERVH48-1, PIWIL3, NPFF, OR4Q3, GJD2, CDK5R2,
CDSN, S100P, TACR3, CLEC17A, MON1A, ADIG, VCX3B, MPPED1, TAS1R2, GPR84, WNT9B, LGSN, PMP22, ZNF350, DLK2, LRRN4CL, CNTN3, CNGA3, SRXN1, OR10C1, RNF183, MSGN1, ATP6V1G3, KL, KCND3,
LY6H, PCP4L1, OR52E6, XKR3, ARMC7, MYPN, OR52K2, SLC25A2, IGSF22, SMPX, LMNTD1, UTF1, KLHDC7B, SSX2B, SMLR1, CEACAM5, GTF2IRD1, KRT81, FRG2C, KIR2DL4, SPIC, RCVRN, BNC1, ADGRG6, TRPC7,
MYH3, MYH1, MYH7, PHF19, ALX3, CMA1, CLDN16, ZNF524, FKBP6, IFNA13, FDXACB1, GPX2, GPX5, ST6GALNAC2, ST6GALNAC1, HPSE, YPEL1, UNC93A, CLEC10A, OR10H1, C3AR1, ZNF71, GIPC3, BTBD6, GOLGA6L7,
PYCR3, SELENOK, GMCL2, PYDC5, CPHXL2, DNAAF8, RTL9, WDR97, H4C2, ELOA2, H2AP, CFAP97D1, TMEM273, DEUP1, H1-8, CMKLR2, FNDC11, TPRX2, TEX55, SPEM2, CBLL2, H2AB1, TEX13D, DEFB131A, ZSCAN5C,
H3C8, H3C10, SHLD3, C17orf113, PRRT1B, DEFB130A, IFT70B, ZNG1C, DUSP13B, CSP2, RAB4A-AS1, DDX59-AS1, LITAFD, TEX53, ERLN, SSU72L2, SSU72L1, CCNYL1B, SPMIP10, SPMIP11, SMIM39, LRTM3, SLC60A1, SAXO3, LOC107986768

Decreased expression (659):
CC2D1A, PRKAA2, GSTA4, NAT10, LSR, ARMCX2, FADS3, PUS7L, OPN3, TMEM126B, RANBP10, NADK, WDR43, GOLT1B, CIPC, MTPAP, OSGEP, PDK3, DOCK9, INPP4A, NME1, PARK7, LSM4, ATP6V1C1, TRIM27,
GNL3, TMED10, MTMR7, PTPN21, SERPINI1, AAMP, TMEM45A, TACO1, PDE4DIP, GNB1L, RAB37, PROSER2, TXNRD3, KIF27, PNPLA3, SLC35A3, NANOGP8, PABPC5, PRR5, TRUB2, TTC32, GSTO2, ZNF428, SFR1, TMED7,
AAR2, NOA1, MED25, ZNF2, JAG1, GNL2, SMAP2, ANKRD34B, UBQLN4, MIIP, RTN2, MRPL46, SCN5A, GDPD1, BAG1, CLK2, PHLDA3, SUSD3, FAM227B, ZNF629, GPD1L, TIGD4, FRMD3, ZC3H3, NUF2,
ANGPT2, NDRG2, PCDH7, ELMOD2, ZNF780A, ENPP5, TST, CCSER1, DDX56, ZNF417, ERCC6, RHBDD3, CPLANE1, IL23A, GFM2, SPIN2B, SKIC8, ATPSCKMT, CPXM2, ZNF227, DEMA1, CRAMP1, UNC5B, TSPYL2, NTN1,
GRK2, TOP6BL, DCLRE1B, GSDMB, CRELD2, DHRS12, LPCAT2, GTPBP10, NLE1, CDCP1, ZNF836, RHOH, PLD2, HDDC3, HTRA1, AFF4, GTF3C4, SCAP, RAPH1, EML2, OAT, PCGF6, SLC35G2, TTLL4, PSMD5,
TTC8, CYB5R4, NOB1, NUP50, WASHC4, FYTTD1, EBAG9, SMPD4, DCP1A, PBDC1, HSPD1, TRAM1, RAB11A, EXOSC1, POU6F2, TMEM97, POFUT3, RMDN1, USP25, MICU2, ATP6V1E1, PRMT5, SEZ6L2, SS18L1, TIGAR,
UGT8, UBA5, SF3B4, TET3, INTS4, PWWP3A, ZNF346, PTBP3, SPOP, AGTRAP, SEPTIN6, PCYT1A, DISC1, TRUB1, CEP85L, DSP, TMEM59, SEC11A, UBE2G2, PTPN1, H3-3A, OSBPL11, RFC5, POLI, HMGN3,
SLC25A3, ALPL, NDUFA6, DDIT4, AKIP1, REL, FARSB, PRPS2, GPT2, PBX4, C1D, SPTSSA, SNX2, FSD1, LPGAT1, NPRL3, NPTX2, ZFAND4, HERPUD2, GRPEL1, WASF1, RITA1, VRK3, TBC1D5, EMC2,
RNF5, GNG10, HMGN4, MPP3, NBEAL1, DHX34, DHX35, CCNYL1, COX17, PPP2R3A, MTA1, SMIM8, HACD3, ZNF32, NDUFA1, NDUFV2, NUDT10, IDH3G, EMC1, ZNF664-RFLNA, BRINP1, RPS3A, TBC1D22B, NECAP2, GORASP1,
EMC6, PCGF3, STC1, SPINT2, CREB3L4, KRABD2, RAB38, TMEM192, RPS4X, SLC25A6, IFNGR1, NUP35, SLC2A1, TBC1D30, RTTN, OTUD3, ABR, HSPA12A, RHNO1, RARS2, BPHL, TOX, PHLDB2, FRY, POP4,
FBXO22, FIBP, RNF181, ATP6V1G1, NDN, MGAT4B, SPRY2, PTPDC1, RARS1, ATP23, SLC66A2, WDCP, MARCHF3, STIMATE, EEIG1, KATNIP, DYNLT2B, TLCD5, TAFA4, SELENOS, TUT7, RTL8B, MAN1C1, AK6, HPS5,
EIF4B, ETFDH, PSPH, MAP3K14, TASOR2, MAP3K20, GFUS, QTRT2, CFAP68, COG4, FANCD2, PRMT3, PLIN2, ANKRD29, N4BP3, FUCA2, ATP6V1F, P3H1, SDHAF2, ARV1, SLC2A4RG, RFXAP, ENOPH1, LMAN2L, DEGS1,
SLC30A9, RPP38, GCSH, NUDT4, RABL2B, TES, NME2, MCM5, SQSTM1, ANKEF1, DDT, IGFBPL1, MYBL1, AKAP8, SMARCA5, OST4, MRPL2, APMAP, CIAPIN1, SUMO2, RPL14, GPATCH4, MSRB2, MRS2, ZNF23,
GAS2, ZSWIM4, FNTB, AKAP9, MTCL3, CEP104, TANC1, SHC3, TRANK1, RTCA, SLC4A11, ARL5B, RUNDC1, NXPE3, HNRNPA2B1, SDCCAG8, SLC25A33, EAF1, NOP2, TXNIP, TSPAN13, SRRM1, EFHC1, ZNF138, MFGE8,
EXTL2, POLD4, AGMO, MRPS18A, DNAJC17, CNKSR2, CD24, MAT2A, AAMDC, S100A13, PPA2, KLHL2, GTF2F1, UBFD1, BIN1, KRT19, MIA3, GRIA3, FUS, LIG1, ADGRL1, FAM149A, SEC22A, RIPK1, TBK1,
APPL1, NEK4, AASDH, TFG, LRRC47, FOXH1, INSR, ZNF813, CCDC59, FBXO33, REV3L, WDR75, CBLL1, ANTXR2, RMDN3, DCTN2, TSR2, LIN7C, TDP2, ALKBH8, FAM219B, BCOR, ZC3HC1, OBSL1, NPY1R,
GLO1, RDM1, CAMLG, RAD54B, DAAM1, PSMG3, SLC37A1, ZNF593, ZNF33A, IGSF8, PRIM1, RABAC1, ST6GAL2, SRA1, UBAC1, GAR1, GART, CHM, RPS6KB1, PWP1, RPL7, TPI1, CHCHD2, TMEM50B, BCL2L1,
TMBIM6, TRIM56, ROCK2, NUS1, CEP192, SLC29A1, SYNPO2, SSR3, TBC1D9B, CCAR1, ZFP64, SZT2, DBF4B, NTAN1, ADAM22, LRRN1, TTF1, ANXA7, PUS7, ESF1, NKAIN3, RALB, EIF3K, ARL4A, MAVS,
MYCL, ILF3, PCNA, UQCRB, BTF3, OSTF1, TOMM5, CPOX, HSD17B10, TMEM165, RPL36AL, DLGAP4, MICU1, MBIP, PHACTR2, ACAD9, ADAMTS19, RB1, ZNF839, POLG, ETF1, BCLAF1, CLN5, PRKAR1B, JMJD1C,
RARRES2, PAIP1, SGIP1, TMEM80, GRM7, C5orf15, CSPP1, MGAT1, CDC37, TRAPPC2L, ADAM17, KIF26B, MME, FAM120B, XRCC5, PARP1, NAT14, ZNF730, CCDC28B, FSTL4, VPS28, ASXL2, SLC24A2, NDUFAF3, SKA3,
CDH8, ZNF215, ARL6IP4, PHKB, CMTM8, BRD4, NES, FTH1, LYN, ZIC3, ATG13, TMEM65, ATAD3B, COMMD4, GPR63, IL17RD, SH3GLB2, TMEM38A, ZNF627, RNF175, BAG4, ZNF486, TRPT1, RGS5, DCTN4,
NCKAP5, XPNPEP3, TMEM164, GTPBP3, PFDN4, AURKB, TPRKB, BCAS2, AMMECR1, KLHDC4, SNAPC5, TRIM5, MGST2, EXOSC5, RBM22, DNAJB12, GRIPAP1, TAF4, FAM234B, LY75, WDR86, SLC16A9, PHKA2, HDAC5, STIP1,
ATP2C1, ZNF3, SGTB, RAB40C, ZNF7, SLC44A5, PRXL2C, SMG5, TVP23A, RUSF1, ARHGEF4, MKRN2OS, RNF215, LRP12, TIPIN, KDM2A, PSAT1, ITPA, SMURF2, SYT14, ANAPC10, FMNL2, UQCRH, MTFR1, COPB2,
EPCAM, METTL9, BRK1, HNRNPA1, CTDSPL, PAPSS1, PPP4C, TCFL5, FSCN1, UQCC5, UFL1, AGGF1, ZSWIM5, LRRC23, GAREM2, FAM117A, FAM107B, POC1A, HLA-B, DYNLL1, NDUFS8, EIF3L, LDHA, PPIB, HDAC9,
UBA1, APTX, HSP90AB1, BASP1, BRI3, PNKP, CKS1B, SRI, ERI3, SCLY, UBA6, PHAX, CALD1, FZD7, ITM2B, CANX, COPRS, RAB28, IFRD1, SORD, SNX19, YIF1B, ERCC4, UMAD1, CARNMT1,
STYX, IFT52, SUN1, POLQ, TMEM181, TPT1, RACK1, NAA25, MZT2B, HSPH1, KARS1, CLU, MRPL32, TMEM14B, LAMTOR5, TRIR, PHF14, PPP2R5E, JAZF1, NUP98, UPF3A, DDX3X, HNRNPM, EEF2, PPP1R14B,
FUT8, ZNF451, RALGPS2, PTPRF, WDR26, UBASH3B, XPO5, MRPL47, ELF2
